# Ulipristal

Organism: Homo sapiens
Source: Enrichr library Proteomics Drug Atlas 2023
Set type: proteins whose abundance changes after treatment with a compound
Resource: https://www.nature.com/articles/s41587-022-01539-0

Up-regulated or higher (144):
- AASDH (aminoadipate-semialdehyde dehydrogenase)
- ABHD2 (abhydrolase domain containing 2, acylglycerol lipase)
- ACVR2A (activin A receptor type 2A)
- AKAP6 (A-kinase anchoring protein 6)
- ALPK3 (alpha kinase 3)
- ANGPTL4 (angiopoietin like 4)
- ANTXR1 (ANTXR cell adhesion molecule 1)
- ARHGEF39 (Rho guanine nucleotide exchange factor 39)
- ARL4C (ARF like GTPase 4C)
- ASB3 (ankyrin repeat and SOCS box containing 3)
- ATP13A2 (ATPase cation transporting 13A2)
- ATP5PF (ATP synthase peripheral stalk subunit F6)
- ATP6V1F (ATPase H+ transporting V1 subunit F)
- BAG3 (BAG cochaperone 3)
- BAG4 (BAG cochaperone 4)
- BCO2 (beta-carotene oxygenase 2)
- BOLA1 (bolA family member 1)
- CABLES2 (Cdk5 and Abl enzyme substrate 2)
- CELSR2 (cadherin EGF LAG seven-pass G-type receptor 2)
- CHKA (choline kinase alpha)
- CLIC3 (CLIC family member 3)
- CLTA (clathrin light chain A)
- COA4 (cytochrome c oxidase assembly factor 4 homolog)
- COMMD6 (COMM domain containing 6)
- COMMD8 (COMM domain containing 8)
- COPRS (coordinator of PRMT5 and differentiation stimulator)
- COX5A (cytochrome c oxidase subunit 5A)
- CPE (carboxypeptidase E)
- CREB3L2 (cAMP responsive element binding protein 3 like 2)
- CREG1 (cellular repressor of E1A stimulated genes 1)
- CYB5A (cytochrome b5 type A)
- CYP1A1 (cytochrome P450 family 1 subfamily A member 1)
- CYP24A1 (cytochrome P450 family 24 subfamily A member 1)
- DAB2 (DAB adaptor protein 2)
- DBI (diazepam binding inhibitor, acyl-CoA binding protein)
- DDAH2 (DDAH family member 2, ADMA-independent)
- DENND5B (DENN domain containing 5B)
- DERPC (DERPC proline and glycine rich nuclear protein)
- E2F8 (E2F transcription factor 8)
- EED (embryonic ectoderm development)
- EHF (ETS homologous factor)
- EIF4EBP2 (eukaryotic translation initiation factor 4E binding protein 2)
- EIF5A (eukaryotic translation initiation factor 5A)
- EIF5A2 (eukaryotic translation initiation factor 5A2)
- ELF3 (E74 like ETS transcription factor 3)
- ETV6 (ETS variant transcription factor 6)
- FAM135B (family with sequence similarity 135 member B)
- FAR1 (fatty acyl-CoA reductase 1)
- FGFBP1 (fibroblast growth factor binding protein 1)
- GID8 (GID complex subunit 8 homolog)
- GLRX (glutaredoxin)
- GNB5 (G protein subunit beta 5)
- GSKIP (GSK3B interacting protein)
- H3C1 (H3 clustered histone 1)
- HECW2 (HECT, C2 and WW domain containing E3 ubiquitin protein ligase 2)
- HLA-F (major histocompatibility complex, class I, F)
- HMGCR (3-hydroxy-3-methylglutaryl-CoA reductase)
- HSH2D (hematopoietic SH2 domain containing)
- ID1 (inhibitor of DNA binding 1)
- IL10RB (interleukin 10 receptor subunit beta)
- IL6ST (interleukin 6 cytokine family signal transducer)
- INPP5F (inositol polyphosphate-5-phosphatase F)
- ITGA7 (integrin subunit alpha 7)
- ITGAM (integrin subunit alpha M)
- JAK1 (Janus kinase 1)
- JAK2 (Janus kinase 2)
- JPT1 (Jupiter microtubule associated homolog 1)
- KLHL23 (kelch like family member 23)
- KMT2B (lysine methyltransferase 2B)
- KMT2C (lysine methyltransferase 2C)
- LAMA3 (laminin subunit alpha 3)
- LGALSL (galectin like)
- LIME1 (Lck interacting transmembrane adaptor 1)
- LOXL2 (lysyl oxidase like 2)
- MCOLN2 (mucolipin TRP cation channel 2)
- MED29 (mediator complex subunit 29)
- MIEF2 (mitochondrial elongation factor 2)
- MSX1 (msh homeobox 1)
- MT1F (metallothionein 1F)
- MT2A (metallothionein 2A)
- MYH15 (myosin heavy chain 15)
- MYO15B (myosin XVB)
- NLGN2 (neuroligin 2)
- NPM3 (nucleophosmin/nucleoplasmin 3)
- NPTXR (neuronal pentraxin receptor)
- P4HB (prolyl 4-hydroxylase subunit beta)
- PAQR4 (progestin and adipoQ receptor family member 4)
- PCSK9 (proprotein convertase subtilisin/kexin type 9)
- PET100 (PET100 cytochrome c oxidase chaperone)
- PEX19 (peroxisomal biogenesis factor 19)
- PFDN6 (prefoldin subunit 6)
- PIP (prolactin induced protein)
- PITX2 (paired like homeodomain 2)
- POLE4 (DNA polymerase epsilon 4, accessory subunit)
- PPM1L (protein phosphatase, Mg2+/Mn2+ dependent 1L)
- PPP1R2B (PPP1R2 family member B)
- PPP2R5C (protein phosphatase 2 regulatory subunit B'gamma)
- PRELID3B (PRELI domain containing 3B)
- PTRHD1 (peptidyl-tRNA hydrolase domain containing 1)
- PTTG1IP (PTTG1 interacting protein)
- PWWP3B (PWWP domain containing 3B)
- PXYLP1 (2-phosphoxylose phosphatase 1)
- RCOR1 (REST corepressor 1)
- RHOBTB3 (Rho related BTB domain containing 3)
- RILPL2 (Rab interacting lysosomal protein like 2)
- RPE (ribulose-5-phosphate-3-epimerase)
- RPL13A (ribosomal protein L13a)
- RPL31 (ribosomal protein L31)
- SC5D (sterol-C5-desaturase)
- SIGIRR (single Ig and TIR domain containing)
- SKIL (SKI like proto-oncogene)
- SLC1A3 (solute carrier family 1 member 3)
- SLC38A2 (solute carrier family 38 member 2)
- SMAD3 (SMAD family member 3)
- SNTA1 (syntrophin alpha 1)
- STMN2 (stathmin 2)
- TECPR1 (tectonin beta-propeller repeat containing 1)
- TESC (tescalcin)
- TIMM10 (translocase of inner mitochondrial membrane 10)
- TIMM10B (translocase of inner mitochondrial membrane 10B)
- TIMM8A (translocase of inner mitochondrial membrane 8A)
- TIMM9 (translocase of inner mitochondrial membrane 9)
- TLE5 (TLE family member 5, transcriptional modulator)
- TMEM135 (transmembrane protein 135)
- TMEM98 (transmembrane protein 98)
- TMPO (thymopoietin)
- TNNC2 (troponin C2, fast skeletal type)
- TOMM5 (translocase of outer mitochondrial membrane 5)
- TOR1AIP2 (torsin 1A interacting protein 2)
- TPM1 (tropomyosin 1)
- TPM2 (tropomyosin 2)
- TPM3 (tropomyosin 3)
- TPM4 (tropomyosin 4)
- TRIM2 (tripartite motif containing 2)
- TSPOAP1 (TSPO associated protein 1)
- TWSG1 (twisted gastrulation BMP signaling modulator 1)
- UBR7 (ubiquitin protein ligase E3 component n-recognin 7)
- WNT16 (Wnt family member 16)
- XTBD1 (XRN2 binding domain containing 1)
- ZDHHC23 (zDHHC palmitoyltransferase 23)
- ZER1 (zyg-11 related cell cycle regulator)
- ZFHX4 (zinc finger homeobox 4)
- ZNF174 (zinc finger protein 174)
- ZNF28 (zinc finger protein 28)

Down-regulated or lower (145):
RNASE4 WDR13 ZNF286A RNF13 PMF1 SLC23A2 FDXACB1 ZNF276 ZBED2 GHITM SGSH NRP1 PAQR7 DNAH6 TCTN3 RASSF3 ESPN UBE2A LYST FAM241A PTPDC1 STEAP1 SPHK2 TIGD5 DUS1L
RHBDF1 NPW ZNF675 SGSM1 HLCS NT5C SENP8 GPCPD1 UPP1 MYBPC1 TCEA2 CLN8 CCNDBP1 LTO1 PRDM15 DGKE SLC4A11 EMB PCGF1 ZNF324 CREBZF LIMCH1 MYOM3 HK3 PYGM
DTWD1 ABHD5 INHBA NEK3 KIF27 IVNS1ABP KLF3 B9D1 HOXB9 FOXRED2 EGR1 ZXDB BET1L SLC43A2 UXT ARL16 KCTD17 LRRC8B PDIK1L ZNF669 NABP2 JMJD4 NUDT6 LRP1 SERPINB8
HOXA10 LAGE3 ACVR1B ZIC2 FN1 SEMA3B NAA80 RAD51D ACTN4 LMLN CCDC90B AMZ2 ZNF431 SDR39U1 FSTL3 SNX10 LTBP4 GALNT18 TMEM143 WDR5B SLC39A4 COL11A1 SESN2 PIGX ACTL8
AZGP1 STAB1 PLEKHA4 TOR3A RNF17 POFUT3 EPDR1 SLC38A7 ARID5B MRM1 PBX3 SYN1 CDC42EP2 NME6 PPARGC1B VGF CCPG1 TEX9 ARSD MEST WLS CAPRIN2 PCMTD2 FGB RADX
TSPAN31 PLAAT3 ZNF410 COL1A1 GOLT1B DOCK11 SCAND1 HDAC5 ITGB1 PDE4B GPT2 YAE1 TSPAN5 MKS1 SESN1 MROH6 RHOT2 TVP23C TMC4 PLIN2
